Organism: Homo sapiens
Source: Enrichr library RummaGEO DrugPerturbations 2025
Set type: genes differentially expressed after treatment with a drug or compound
Resource: https://rummageo.com/

Up-regulated or higher (385):
FLCN, ARHGAP21, SPTBN4, RHBDD1, FRRS1L, PPOX, PRDX2, FECH, ACSBG1, NFX1, AGAP1, KIF18B, PRR5-ARHGAP8, MFSD2B, KAT7, YWHAH, TMEM63B, TRAK2, HPD, TAL1, KRT13, GJA9, ADD2, REXO2, CLDN1,
GDF15, SRSF8, VSIG2, IKZF5, KREMEN1, RHD, EXOC8, BPGM, HMBS, GFI1B, PYROXD1, OAT, ERI1, SLC6A9, SLC38A2, GLRX5, DAND5, CYP4F3, DCAF11, TP53BP2, KATNA1, KCTD7, AK1, RORA, SH3TC2,
SACK1A, PIGU, NFIA, ASF1A, RAB3IP, LRP12, TTLL7, PITHD1, SCRT2, UFD1, EGFL8, CBLL1, PAQR9, PCIF1, TTC39A, GFUS, GABPB2, RHAG, MINPP1, WBP4, DUSP21, NPAT, PIP4P1, PHF10, MPC2,
MORN4, ZC3H6, ERC2, MFAP3L, SNX9, SLAIN2, NR1D2, PDCL, TBPL1, PRICKLE1, H2BC12, KATNAL1, ZNF529, OPTN, WEE1, GRPEL2, ULBP1, ERMAP, EPB41, AK7, TNRC6C, EPN2, CDC27, DPH6, ZDHHC2,
LONP1, LONRF2, GALNT10, GET3, AGO2, BTRC, SSX2IP, ARIH2, GMEB2, TFDP1, RAD23A, PCK2, KLF1, FBXO7, TAF6, RCL1, BORCS5, MICAL3, DHRS13, GKN2, FAM76B, OSBP2, C6orf89, HEY2, FOXJ2,
RFESD, MICU2, ASPSCR1, IL15RA, DCUN1D1, HEBP1, GLYAT, STK17A, TXNDC16, TENT5C, PPME1, BBC3, STX2, PDIK1L, NFATC2IP, ALAD, SLC22A1, OR10Z1, SLC25A39, MARCHF3, HAGH, RMDN3, TFRC, SLC25A37, AMHR2,
BLVRA, TMOD1, DYRK3, SMIM5, UROS, ASB1, ANKRD11, SLC18B1, ATG9A, EPOR, SRXN1, CUL4A, RSAD2, LEPROT, VCF1, SLC48A1, AEN, MANSC1, PIP5K1B, CYSTM1, CD58, PSMD9, USP32, FAXDC2, RRAGC,
TOPORS, TMPRSS4, CYB5A, ARHGAP23, FRMD3, GMPR, PI16, ABCC5, ANKRD18B, ZNF451, DNAJC6, FLACC1, H4C15, IGF2R, SSBP2, ERFE, TAPT1, RIIAD1, MFHAS1, REXO5, ZBTB3, MIGA2, BLVRB, CD2AP, ATG2B,
SEC22C, GCAT, STEAP3, NPIPA2, RHEBL1, ZDHHC14, GYPC, PCYT1B, CPOX, PRKAB1, ATXN2L, TM9SF3, CDC16, RMND5B, MBOAT2, TRAPPC6B, H2AC11, DPF3, ELL2, CMAS, EIF2AK1, IARS1, LYSMD4, KCNQ4, MAN2A2,
USP38, DCAF10, TRIM15, GUCD1, TFR2, ENDOD1, TADA2B, KIAA1586, KLF3, CDCA3, FN3K, RSBN1L, LNPK, FAT2, HLTF, C1D, PEAK1, TRIM33, GCLM, KMT5A, DCAF6, SLC7A1, H1-4, ATP11B, WDR62,
RNF5, CDK5RAP2, H3C7, CTBP2, PIGQ, SELENBP1, PPT2, FKBPL, TUBB2A, SVBP, NSD2, H1-0, HES6, CARS1, ZNF592, ADCY10, MT2A, UROD, TMEM11, HBS1L, APOBEC3A_B, HPS4, TXNL1, GET4, PGRMC2,
GRB10, ABCB10, MAP4K4, HCFC2, SLC43A1, DNAJB2, TTC32, SOFU1, KIF26A, PPARA, DCTN3, FZD5, MYO1D, ATG4D, SLC22A4, RBSN, COX7A2L, TAC4, RIPOR3, PAIP2B, PMM1, GYPE, ARVCF, OR52A5, GARS1,
SYNE3, ASAP1, ZSCAN22, ZCCHC8, KCTD6, PRKAR2B, E2F2, DPM2, SPHK1, HMGB2, LMO2, GOLGA6L9, RHCE, KAT2B, SIRT1, CNNM2, EZH2, RABGAP1L, AMFR, ADD1, TPGS2, HTRA2, CTNNAL1, UBAC1, SLC22A23,
JARID2, MIMS2, ANK1, GATA1, TSC22D2, ASNS, TMEM245, SH3GLB2, ZFPM1, FAM53B, ANKRD33, TANGO2, TUBG1, SNX22, PCK1, TUBB6, RNF123, SLC3A2, GOLGA4, FBH1, LTBP1, DNAJA4, KEL, GGNBP2, TLCD4,
CTCF, SNX25, RBM15, HAX1, SPATA9, RGS9BP, HDGF, DONSON, USP6NL, PABIR1, FNIP1, FUT1, HES5, MGST3, SPTB, CFAP58, CLCN3, E2F4, TRIB3, AP2B1, MACIR, TBC1D23, ARL6IP6, LMTK2, MTURN,
TESK2, MYL4, TRIM52, SLC7A11, MYBL2, NAP1L4, SMIM29, CDC42BPA, NUDT7, C12orf60

Down-regulated or lower (827):
ABCC1, ABCD4, ACAP1, ACOT11, ACOX3, ACP3, ACRBP, ACSF2, ACSL5, ACSS3, ACTG1, ADA, ADAM10, ADAM15, ADAMTS5, ADCY6, ADCY8, ADGRG3, ADPGK, ADRA2C, AFAP1L1, AFAP1L2, AGMAT, AGPAT2, AGXT,
AHR, AHRR, AIG1, AK4, AKAP12, AKT3, ALAS1, ALDH7A1, ALOX5, ALPK3, ANK3, ANKEF1, ANKRD22, ANKRD28, ANKRD33B, ANKRD46, ANO8, ANXA3, APAF1, APBB2, APH1A, APOC2, ARAP3, AREG, ARHGAP1,
ARHGAP27, ARHGAP31, ARHGAP45, ARHGDIA, ARHGEF1, ARHGEF3, ARHGEF40, ARHGEF9, ARID5B, ARMH1, ARPC1B, ARPC2, ARPC3, ARPIN-AP3S2, ARSD, ASGR1, ASGR2, ASPH, ASPNAT, ATOH8, ATP10A, AXIN2, AXL, AZU1, BACE1,
BAG4, BAK1, BATF3, BCL2L10, BCL9L, BDH2, BEND5, BICC1, BID, BIN1, BLOC1S4, BLTP2, BMP1, BST2, BTBD8, BTN3A2, C12orf75, C16orf86, C19orf12, C1orf216, C1orf54, C1RL, C2CD2, CACNA2D3, CACNB3,
CALCRL, CAMK2D, CAMKK1, CAMSAP2, CAP1, CAPN3, CARD9, CASKIN2, CATSPER1, CAVIN3, CBFB, CBL, CC2D2A, CCDC102A, CCDC106, CCL17, CCNG1, CCR2, CCR5, CCR6, CD163L1, CD180, CD19, CD1B, CD1C,
CD1D, CD1E, CD200, CD276, CD300H, CD34, CD74, CD79B, CD83, CD86, CD93, CD99L2, CDC37, CDC42EP3, CDC42SE1, CDH5, CDK18, CDK20, CEACAM21, CEBPA, CELA1, CEP55, CERCAM, CFH, CGAS,
CHCHD7, CHRM3, CHST14, CIITA, CLCA2, CLDN12, CLEC10A, CLEC11A, CLIC1, CMTM3, CMTM5, CMTM8, CNPY3, CNST, CPA4, CPLANE1, CPNE2, CPNE3, CPNE8, CPT2, CPXM1, CRISPLD1, CRMP1, CSNK1G2, CTNNB1,
CTNNBIP1, CTSH, CTTNBP2, CUX2, CXorf38, CYB561, CYB5B, CYP2S1, DAGLA, DBNL, DCAF13, DCANP1, DCHS1, DDOST, DEF6, DELE1, DEMA1, DEPDC5, DEPP1, DEPTOR, DGKK, DGKZ, DIPK1B, DIPK1C, DKK2,
DNAJB14, DNAJC10, DNAJC18, DNM1, DNMT3A, DOCK1, DOCK8, DOK4, DPP4, DPPA4, DPY19L3, DSE, DTNA, DUSP15, DUSP6, ECHDC3, ECSCR, EDARADD, ELAVL4, ELOVL3, ELOVL4, EMILIN1, EML4, ENHO, ENO1,
ENO4, EOGT, EPHA1, EPHX2, ERG, ERLIN2, ERMP1, ESM1, ETS1, ETS2, ETV6, EVC, EVC2, EXTL2, F2R, FAM114A1, FAM117B, FAM151A, FAM32A, FBXL19, FBXO41, FBXO44, FERMT2, FES, FGD2,
FGFRL1, FGL2, FIGNL2, FKBP11, FKBP9, FLT1, FLVCR2, FMO4, FNBP1, FNDC3B, FREM1, FRMD4B, FSCN1, FZD2, GABBR1, GALK1, GALM, GAMT, GANAB, GANC, GAS6, GATA2, GBP2, GCNT1, GDAP1,
GDF11, GFI1, GIMAP1-GIMAP5, GIMAP2, GIMAP7, GIPC3, GIT2, GJD3, GNAI2, GNPTAB, GOLGA8H, GORAB, GP9, GPD2, GPR107, GPR135, GPR20, GPR32, GPR35, GPR55, GPR85, GPR88, GPRC5C, GPX1, GPX7,
GRAMD2B, GRAP, GRID2, GRIK5, GRK2, GSTK1, GSTM1, GSTM3, GUCY2D, GYG2, GZMA, H4C15, HACD4, HAPLN1, HAPLN3, HDAC9, HDGFL2, HECA, HENMT1, HIBCH, HIP1, HIPK2, HIVEP3, HMGA2, HMGCR,
HNMT, HOMER1, HOXA10, HOXA11, HOXA9, HOXB4, HOXB6, HPCAL1, HRNR, HS3ST3A1, HSD11B1, HSP90B1, HSPG2, HTR3A, HTRA3, HYAL2, HYAL3, ICAM1, ICOS, IDI1, IFITM3, IFT46, IGF2BP1, IGFBP2, IGFBP7,
IGLL1, IGLON5, IL10RB, IL17D, IL18, IL21R, IL27RA, IL2RG, IL36R, IL6R, IMPA1, INAVA, INF2, INPP4B, INSC, INSRR, IRAG1, IRF5, ITGAV, ITGB7, ITPRIPL2, JAG1, JAK3, JPH1, KANK1,
KCNA5, KCNE5, KCNH8, KCNIP3, KCNK13, KCNMB4, KDELR1, KHDRBS2, KIAA0930, KIAA1549, KIF2A, KIRREL2, KLF12, KLHL2, KLHL3, KLHL5, KRT73, KRT81, L1TD1, L3HYPDH, LAIR1, LAMC1, LAMP5, LAPTM4B, LBP,
LDAF1, LDB2, LDLRAD2, LHFPL1, LIAT1, LIMA1, LIMD1, LLGL1, LMAN2, LNPEP, LONRF1, LOXHD1, LOXL1, LOXL3, LPAR6, LPP, LPXN, LRG1, LRMDA, LRP12, LRPAP1, LRRC18, LRSAM1, LTBR, LY6E,
LYST, MACC1, MACF1, MAG, MAGED1, MALRD1, MAP4, MAPK12, MAPKAPK3, MAPKBP1, MAST4, MATK, MATN2, MDFI, MEAK7, MEF2C, MEI4, MEIS1, MGST2, MLEC, MLLT11, MMAA, MMP14, MMRN2, MOB1A,
MPZ, MRI1, MS4A3, MTA3, MTCL2, MTM1, MX2, MYBL1, MYCBP2, MYCN, MYDGF, MYO1B, MYOF, MYOZ1, NAGA, NAP1L3, NAV1, NBPF10, NCOA3, NCR3, NDN, NDST1, NECTIN2, NEIL2, NEK6,
NEMP2, NETO2, NEURL1, NFKBIE, NHERF1, NICN1, NIPSNAP3B, NIT2, NKD1, NLRC3, NLRC4, NLRP3, NMRAL1, NOD1, NOD2, NOMO2, NOMO3, NONO, NOTCH2NLR, NPDC1, NPRL3, NR6A1, NRG1, NRIP1, NRN1,
NRSN2, NSMF, NT5C3B, NUDT10, NYNRIN, OAF, OLR1, ORAI1, P2RY6, P4HA1, PABPC5, PADI1, PAGR1, PALD1, PALLD, PALM2AKAP2, PAPSS2, PAQR8, PCDH18, PCDHGA10, PCLO, PCNX2, PCYOX1L, PDCD6, PDE4D,
PDE6B, PDGFA, PDGFD, PDIA3, PDIA4, PDIA6, PEX6, PFKP, PFN1, PGAM4, PGLS, PGM1, PGRMC1, PHACTR1, PHGDH, PHLDB1, PHTF1, PIEZO2, PIK3C2B, PIP5K1A, PKM, PLA2G2F, PLA2G4A, PLAC8, PLBD1,
PLEKHG2, PLIN3, PLOD1, PLP2, PLPP1, PLPPR3, PLXDC2, PNMA6A, PNMA8A, PNOC, POPDC1, POTEF, PPARG, PPFIBP1, PPIB, PRELID3A, PRG2, PRICKLE3, PRKD3, PRMT2, PROB1, PRR13, PRSS21, PRTFDC1, PSMB8,
PTGR2, PTPN1, PTPN2, PTPN9, PTPRG, PXDN, PXMP2, PYGB, QPRT, QSOX1, RAB17, RAB31, RAB34, RABEP2, RALGAPA2, RAMP1, RAP1GAP2, RAPH1, RASA3, RASA4, RASL10B, RBBP9, RBM47, RBMS2, RBP4,
RCAN3, RCBTB2, RCSD1, RECK, REG4, RFLNA, RFTN1, RFX8, RGL2, RHBDF2, RILPL2, RIN1, RIPK2, RNF125, RNF141, RNF7, RNPEP, ROBO3, RPN1, RPN2, RPP25, RTKN, RTN4R, RTP4, RWDD2A,
RXFP1, S100A13, S100A9, S100Z, SAMD8, SAMHD1, SAMTOR, SAPCD2, SCIMP, SDCCAG8, SEC23A, SEC24D, SELENOW, SEPTIN6, SERPINB1, SERPING1, SERTM2, SETBP1, SETD7, SGK3, SGSM2, SH2B2, SH2D2A, SH3BP2, SH3D19,
SH3PXD2A, SH3RF1, SHE, SHROOM2, SHTN1, SIDT1, SKIDA1, SLA2, SLC12A9, SLC16A3, SLC18A2, SLC25A19, SLC25A29, SLC25A30, SLC27A1, SLC29A3, SLC2A10, SLC35F2, SLC38A1, SLC38A10, SLC39A1, SLC39A10, SLC39A11, SLC39A14, SLC39A9,
SLC44A1, SLC45A3, SLC46A1, SLC4A3, SLC75A1, SLC7A2, SLC7A8, SLC8A1, SLC8B1, SLC9A7, SMARCA1, SMYD3, SNAI3, SNCG, SNX33, SNX7, SOAT1, SORT1, SPAG7, SPATA20, SPATS2L, SPI1, SPIN2B, SPIN3, SPINDOC,
SPINK2, SPNS2, SPOCK3, SPSB1, SPTAN1, SSH1, SSR1, SSR2, STAMBPL1, STAP1, STAT2, STING1, STMN3, STYXL2, SUFU, SULT1A1, SUSD3, SV2A, SYNGR3, SYNJ2BP, SYT4, TACR1, TBC1D8, TBC1D9B, TBXA2R,
TCF7L2, TCIRG1, TCTN1, TDRD10, TDRD9, TEAD4, TENT5A, TEP1, TET2, TEX264, TGIF2, TGOLN2, THEM4, TIAM1, TIE1, TIFA, TIFAB, TIGAR, TIMP1, TIPE2, TIRAP, TLNRD1, TLR10, TM4SF1, TMED2,
TMED9, TMEM119, TMEM144, TMEM156, TMEM200A, TMEM205, TMEM243, TMEM258, TMEM44, TMEM52B, TMEM65, TMEM87A, TMSB10, TNFRSF10A, TNFRSF10D, TNFRSF1A, TNFSF10, TNFSF13B, TOX, TPCN2, TPM3, TPM4, TRAF3IP2, TRAF5, TRH,
TRIM14, TRIM6-TRIM34, TRIM69, TRIM71, TRPC4AP, TRPM4, TRPV2, TRPV4, TRRAP, TSPAN12, TSPAN15, TSPAN4, TSPYL5, TTC23, TTC29, TTC39C, TTLL1, TXLNA, TXNDC17, UBE2D1, UBE2J1, UBE2L3, UBE2W, UBXN11, UNC93B1,
USO1, USP13, UST, VAMP8, VASH1, VASP, VAV3, VGLL4, VSIR, WAS, WFS1, WNT10B, WSCD1, ZBTB16, ZBTB46, ZDHHC1, ZFP64, ZMIZ1, ZNF114, ZNF124, ZNF189, ZNF280B, ZNF503, ZNF516, ZNG1B,
ZNG1E, ZSWIM6

Gene list: GSE176008 7 V 3 AZACITIDINE HUMAN
Study: GSE176008
